CPC013 VCAP 6H-mls-0390945.0001-10.0
Homo sapiens, Enrichr library LINCS L1000 Chem Pert

Set type: genes differentially expressed after treatment with a drug or compound
Resource: https://clue.io/

Up-regulated or higher (56):
AAGAB, ADAMTSL3, ARTN, ASCL1, ATP5PD, ATXN10, BABAM2, BCAT1, BTBD7, C2, C2orf68, C2orf72, C6orf62, CACTIN, CACYBP, CALM1, CASP6, CCDC144A, CDK1, CEP97, CLCN4, CREBBP, CROCC, CRX, CRYGA,
CRYZ, CTF1, CTNNA1, CYP39A1, DDB2, DENND3, DNAH3, DNAJB4, EIF1AX, ERG, ESRRA, FAM163A, FAM174B, FAM184A, FN1, GNAQ, GNG5, GTF2E2, GYPA, HADHB, HGF, KLF3-AS1, NOLC1, PLS1, QTMAN,
SDHB, SLC35F6, SMARCA4, SPAG4, TMCO1, TP53

Down-regulated or lower (61):
- DLEC1 (DLEC1 cilia and flagella associated protein)
- ABCC6 (ATP binding cassette subfamily C member 6)
- FASTKD5 (FASTK mitochondrial RNA regulator 5)
- IQCH (IQ motif containing H)
- KIF15 (kinesin family member 15)
- IKBKE (inhibitor of nuclear factor kappa B kinase subunit epsilon)
- NTRK2 (neurotrophic receptor tyrosine kinase 2)
- CRTAP (cartilage associated protein)
- RADX (RPA1 related single stranded DNA binding protein, X-linked)
- HSPG2 (heparan sulfate proteoglycan 2)
- RBM34 (RNA binding motif protein 34)
- ID3 (inhibitor of DNA binding 3)
- CAD (carbamoyl-phosphate synthetase 2, aspartate transcarbamylase, and dihydroorotase)
- TCP11L1 (t-complex 11 like 1)
- IMPDH1 (inosine monophosphate dehydrogenase 1)
- MARF1 (meiosis regulator and mRNA stability factor 1)
- ZFAND5 (zinc finger AN1-type containing 5)
- MAPK14 (mitogen-activated protein kinase 14)
- INPP5B (inositol polyphosphate-5-phosphatase B)
- BIRC3 (baculoviral IAP repeat containing 3)
- IL12A (interleukin 12A)
- NR3C1 (nuclear receptor subfamily 3 group C member 1)
- NOX1 (NADPH oxidase 1)
- KCNA6 (potassium voltage-gated channel subfamily A member 6)
- HNRNPH3 (heterogeneous nuclear ribonucleoprotein H3)
- ABHD6 (abhydrolase domain containing 6, acylglycerol lipase)
- ZNHIT2 (zinc finger HIT-type containing 2)
- CADM4 (cell adhesion molecule 4)
- DTX2 (deltex E3 ubiquitin ligase 2)
- ARL2BP (ARF like GTPase 2 binding protein)
- PRDM5 (PR/SET domain 5)
- IPO7 (importin 7)
- GABRA6 (gamma-aminobutyric acid type A receptor subunit alpha6)
- PRAMEF12 (PRAME family member 12)
- ZSCAN12 (zinc finger and SCAN domain containing 12)
- TEAD3 (TEA domain transcription factor 3)
- ELSPBP1 (epididymal sperm binding protein 1)
- TAF1D (TATA-box binding protein associated factor, RNA polymerase I subunit D)
- KDM4A (lysine demethylase 4A)
- HUWE1 (HECT, UBA and WWE domain containing E3 ubiquitin protein ligase 1)
- ZNHIT3 (zinc finger HIT-type containing 3)
- MVB12B (multivesicular body subunit 12B)
- KLK13 (kallikrein related peptidase 13)
- ZNHIT6 (zinc finger HIT-type containing 6)
- CASP1 (caspase 1)
- KIAA0509
- PRAMEF11 (PRAME family member 11)
- ZNF79 (zinc finger protein 79)
- IL27RA (interleukin 27 receptor subunit alpha)
- TGFBR2 (transforming growth factor beta receptor 2)
- ABCC8 (ATP binding cassette subfamily C member 8)
- ZYX (zyxin)
- ATF1 (activating transcription factor 1)
- BICD2 (BICD cargo adaptor 2)
- PPP4C (protein phosphatase 4 catalytic subunit)
- LPAR2 (lysophosphatidic acid receptor 2)
- TBX10 (T-box transcription factor 10)
- DOCK6 (dedicator of cytokinesis 6)
- ZNF783 (zinc finger protein 783)
- YRDC (yrdC N6-threonylcarbamoyltransferase domain containing)
- IFNA14 (interferon alpha 14)
